BD-44-FH87_10uM
Homo sapiens, Harmonizome dataset NIBR DRUG-seq U2OS MoA Box Gene Expression Profiles

Dose=10uM, Dicyclomine, Muscarinic M1 Antagonists targeting CHRM1 (Novartis, 3042)

Link: https://pubchem.ncbi.nlm.nih.gov/compound/3042
Set type: drug perturbation
Association: gene-drug perturbation associations by differential expression of gene following drug perturbation
Measurement: gene expression by RNA-seq

Increased expression (3):
- NUDC (nuclear distribution C, dynein complex regulator)
- PMEPA1 (prostate transmembrane protein, androgen induced 1)
- ARF6 (ARF GTPase 6)
